Gene list: GSE163862 2 V 3 CISPLATIN MOUSE
Species: Mus musculus
Database: Enrichr library RummaGEO DrugPerturbations 2025
Study: GSE163862
Set type: genes differentially expressed after treatment with a drug or compound
Resource: https://rummageo.com/

Up-regulated or higher (1216):
Aaas, Abca1, Abhd4, Ache, Acin1, Actn1, Adam8, Adamts1, Adamtsl5, Adgrg1, Adgrg2, Adprs, Aen, Agrn, Ahnak2, Aimp1, Ak8, Akap12, Akt1, Aldh3b1, Alkbh6, Amn1, Ankrd1, Ankrd11, Ankrd12,
Ankrd13b, Ankrd13d, Ankrd6, Ankub1, Anln, Anxa2, Anxa3, Anxa4, Anxa5, Aox1, Ap2b1, Apex1, Hap1, APOBEC3H, Apoc3, Apoc4, Areg, Arf5, Arhgap36, Arhgdia, Arhgdig, Arhgef4, Arl15, Arl4c, Arpc1b, Arrdc4,
Dok1, Asf1b, Asns, Atad2, Atad5, Atf3, Atf5, Atg101, Atg7, Atg9b, Atn1, Atp13a2, Rad54l, Azin2, B4galnt1, Bag2, Bak1, Banf1, Barx2, Basp1, Bbc3, Bcam, Bche, Bcl2l11, Bcl2l12,
Bcl7c, Bex2, Bin1, Bin3, Birc2, Birc5, Blcap, Bloc1s2, Bmerb1, Bnip5, Borcs6, Borcs7, Bpifc, Brca1, Brd2, Brd3, Brms1, Brpf1, Btbd17, Btg1, Btg2, Btn1a1, Bub1, Bzw2, C1ql3,
Cacnb3, Cage1, Calcr, Calml3, Camkk2, Capn1, Capn2, Caps2, Capsl, Capzb, Card19, Carhsp1, Casc3, Casp14, Catip, Catsper4, Cav3, Cbarp, Cc2d1a, Cc2d1b, Ccdc106, Ccdc120, Ccdc136, Ccdc149, Ccdc174,
Ccdc24, Ccdc33, Ccdc34, Ccdc40, Ccdc57, Ccdc86, Ccdc9, Cchcr1, Ccl1, Ccm2, Ccn1, Ccne1, Ccnf, Cd14, Cd151, Cd24a, Cd276, Cd2ap, Cd2bp2, Cd3d, Cd44, Cd47, Cd83, Cdc42bpg, Cdh15,
Cdh17, Cdh2, Cdh24, Cdh3, Cdh9, Cdk1, Cdk4, Cdk5r1, Cdk9, Cdkn1a, Cdkn2b, Cdsn, Celf4, Celf5, Cenpi, Cenpk, Cenps, Cenpt, Cep164, Cercam, Cfap157, Cfap44, Cfl1, Cftr, Cgn,
Chaf1b, Chd4, Chd8, Chek1, Chga, Chmp4b, Chmp4c, Chrnb1, Cib2, Cic, Cirbp, Ckap2, Ckap4, Cks1b, Clcf1, Cldn3, Cldn4, Cldn6, Cldn7, Clic1, Clspn, Clu, Cnih4, Cnot10, Cnot3,
Cntn2, Col17a1, Col18a1, Col4a1, Colec10, Colgalt1, Cp, Cpne5, Cpt1c, Crabp2, Crct1, Creb5, Crlf1, Crlf2, Csf1, Csf3r, Csnk1g1, Cspg4, Csrnp2, Cst6, Cstb, Ctc1, Ctsd, Ctu2, Ctxn1,
Cul7, Cx3cr1, Cxadr, Cxcl16, Cxcl17, Cyfip1, Cyp24a1, Cyp4v3, Dbndd2, Dbnl, Dcaf4, Dcdc2a, Dclre1b, Dcstamp, Ddah2, Ddias, Ddit3, Ddit4, Ddit4l, Ddr1, Ddx10, Def6, DEFB115, Defb36, Depdc1a,
Dffb, Dhps, Dhx37, Dlx2, Dnajc17, Dnajc5, Dnajc9, Dnase2a, Dnhd1, Dnmt1, Donson, Dpep3, Dppa2, Dppa3, Dpysl3, Drc1, Drc4, Drc7, Drd3, Drd4, Dsn1, Dspp, Dtl, Dtnb, Dtx3l,
Dusp5, Dusp8, Dync1i2, Dyrk3, Eda2r, Edaradd, Edn1, Eef1b2, Efcab5, Efhd2, Efna2, Efna3, Efna4, Efna5, Eftud2, Egr1, Egr2, Ehf, Lbp, Eif2s2, Eif4ebp1, Eif6, Elf3, Ell, Eml2,
Eml3, Enc1, Eno2, Entrep2, Nbl1, Epha2, Ephx1, Epop, Eppk1, Eps8l1, Ercc1, Ercc2, Ercc6l, Erfe, Erh, Eri3, Erich6b, Espl1, Ess2, Ets2, Etv4, Exo1, Eya4, Ezh2, F2rl1,
Fam110b, Fam124a, Fam133b, Fam171a2, Fam171b, Fam216b, Fam3b, Fam89b, Fam98c, Fank1, Fas, Fat1, Fau, Faxc, Fbxl19, Fbxl6, Fbxw7, Fbxw9, Fcho1, Fen1, Fgg, Fibp, Fignl1, Fkbp1b, Flnc,
Flot1, Flot2, Fndc10, Fos, Fosb, Fosl1, Fosl2, Foxj1, Foxl2, Foxm1, Foxp4, Frat1, Frg1, Fsd1, Fut2, Fyb2, Fzd7, Fzr1, G6pdx, Gab3, Gabrg1, Gadd45a, Gadd45b, Garin1a, Garnl3,
Gata4, Gdf11, Gdf15, Gdpd5, Ggn, Ggt7, Gins2, Gipc1, Gjb3, Gjb4, Gjb5, Gldn, Glipr2, Gmds, Gmip, Gml, Gnai2, Gnb1, Gnb2, Gnl2, Gnl3, Gpatch4, Gpbar1, Gpc3, Gpnmb,
Gpr173, Gpr33, Gpr39, Gpr50, Gpr68, Gprc5a, Gprin2, Gps2, Gramd2a, Grhl3, Gria3, Gtf2f1, Gtpbp6, Gtse1, Guca1a, Gucy2c, Gxylt2, H1f10, H3-3B, Haghl, Haus4, Haus5, Hcar2, Hdac6, Heatr4,
Hells, Hepacam, Hgh1, Hgsnat, Hilpda, Hk2, Hkdc1, Hmg20b, Hmga1, Hmga2, Hmgb3, Hmmr, Hnrnpa1, Hnrnpl, Cpd, Homer3, Hoxb7, Hoxc13, Hoxc9, Hoxd1, Hpcal4, Hpgds, Hr, Hs3st4, Hsdl1,
Hspb1, Hspb8, Iapp, Icam1, Ier2, Ier5, Ier5l, Ifi35, Ifitm10, Ifngr1, Ifngr2, Ifnlr1, Ifrd1, Ift43, Ighmbp2, Igsf8, Igsf9b, Iho1, Ikbkb, Ikbke, Il11, Il17rb, Il17rc, Il1rn, Il24,
Il6, Il7, Impdh2, Inka2, Insyn1, Irf4, Irf7, Ism2, Itga3, Itgav, Itgb4, Itih3, Itih4, Itpkc, Jazf1, Jmjd7, Jpt1, Jun, Junb, Jund, Kars1, Katnal2, Kcna2, Kcnh8, Kcnj4,
Kcnk10, Kcnq5, Kctd13, Kdelr3, Kdm1a, Kdm4a, Kif14, Kif15, Kif19a, Kif1a, Kif22, Kif2c, KIF4A, Klc3, Klf5, Klf6, Klrg2, Krt12, Krt17, Krt18, Krt19, Krt20, Krt5, Krt8, Krtcap3,
Lama5, Lamb3, Lamc2, Larp7, Lcn2, Lgals1, Lgals3, Lgals3bp, Lgi2, Liat1, Lif, Lig1, Limd2, Lingo4, Litaf, Lkaaear1, Llgl1, Lmna, Lmnb1, Lpo, Lrfn4, Lrg1, Lrrc20, Lrrc9, Lrrcc1,
Lrrfip2, Lrrk1, Lsm2, Lsm5, Lsmem2, Lsr, Lst1, Ltbp3, Ltc4s, Luc7l3, Ly6g5b, Lyl1, Lypd5, Lypd6b, Lypla2, Lzic, Madcam1, Maff, Man2c1, Manbal, Map1s, Map3k1, Map3k9, Map4k4, Mapk13,
Mapre1, Marchf4, Marchf7, Mark4, Masp1, Mast4, Mastl, Mbd6, Lpcat4, Mbtd1, Mchr1, Mcl1, Mcm2, Mcm3, Mcm5, Mcm7, Mcrip1, Mcub, Mdm2, Med10, Med15, Med9, Medag, Meis3, Melk,
Meltf, Mettl21a, Mex3a, Mgmt, Micall2, Mid1ip1, Midn, Mier2, Mis18bp1, Mki67, Mmp10, Mmp27, Mmp7, Mnat1, MORC2, Morn1, Mrpl33, Mrpl52, Mrtfb, Ms4a10, Msantd3, Msi1, Msln, Msto1, Mthfd1l,
Mthfsd, Muc1, Muc13, Muc3a, Muc4, Mvp, Mxd3, Mxd4, Mybbp1a, Mybl1, Mybpc2, Mycbp2, Myd88, Myh7b, Myo9b, Naa40, Ncam1, Ncapd2, Ncapg2, Ncaph, Ncdn, Ncs1, Ncstn, Ndc80, Ndn,
Nectin1, Nectin2, Nectin4, Nefh, Nefm, Nek6, Nelfe, Neto2, Neurl1a, Neurl2, Neurod2, Nfe2l2, Nfkb2, Nfkbia, Nfkbid, Nfkbie, Nfkbil1, Nfkbiz, Nfxl1, Ngf, Nhsl3, Nicol1, Nip7, Nipal1, Nkx2-3,
Nkx3-1, Nlgn1, Nmt2, Myc, Nop53, Nop56, Nop58, Nosip, Noxo1, Npc2, Npdc1, Npm1, Npy4r, Nras, Nrg1, Nrg3, Nrip2, Nsl1, Nsmce1, Nsmf, Nsrp1, Nt5c, Nt5c1a, Ntf5, Ntm,
Ntmt1, Ntsr1, Nucks1, Nucleolin, Nuf2, Nup155, Nxnl2, Nyx, Oaz3, Odad4, Ogfr, Orai2, Ostf1, Otud5, Pa2g4, Pabpn1, Pacsin3, Panx1, Pard3, Parp8, Parp9, Pax8, Pbx4, Pcgf2, Pcgf6,
Pck2, Pclaf, Pcna, Pcsk1n, Pcsk2, Pde5a, Pdgfa, Pdlim7, Pea15a, Pfkfb1, Pfkfb4, Pfn1, Pgbd5, Phex, Phf10, Phf13, Phgdh, Phlda3, Phldb1, Phldb3, Pierce1, Piezo1, Pik3r5, Pip5k1a, Pir,
Pitpnm1, Piwil4, Pkmyt1, Pla2g2e, Pla2g4c, Plac8, Plaur, Plcxd1, Pld2, Plec, Plekhg6, Plekhj1, Plekhm3, Plk2, Plp2, Plpp2, Plscr3, Pmf1, Pmm1, Pnck, Pnrc1, Pold1, Pold3, Pold4, Pole,
Rpa2, Polr2h, Pon1, Pop4, Pou2f2, Pou4f3, Ppan, Ppfia3, Ppie, Ppig, Ppl, Ppp1r12a, Ppp1r13l, Ppp1r14b, Ppp1r36, Ppp2r1a, Ppp4c, Prdm4, Prim1, Prkg2, Prmt1, Prmt2, Prpf38a, Prph, Prr5,
Prr7, Prss38, Prune2, Psd, Psme1, Psme2, Psmg4, Psrc1, Ptbp3, Ptgfrn, Pth2r, Ptma, Ptp4a1, Ptp4a2, Ptpn23, Ptpn7, Ptprn, Ptrh1, Pycr1, Pym1, Qpctl, Qtrt1, R3hcc1, Rab11b, Rab15,
Rab35, Rab3d, Rab40c, Rab44, Rabgap1, Rac3, Racgap1, Rack1, Rad50, Rad51ap1, Rad52, Ranbp1, Ranbp3, Rap2b, Rasl12, Rassf1, Rbm11, Rbm25, Rbm3, Rbm43, Rbpms, Rcc2, Reep4, Rela, Relb,
Rem2, Resf1, Rest, Rfc3, Rfc5, Rgl3, Rgs10, Rgs19, Rhbdf1, Rhbdf2, Rhno1, Rhod, Rhog, Rhou, Ric8a, Rigi, Riiad1, Rin1, Riok1, Ripk3, Rlim, Rnase10, Rnaseh2a, Rnd2, Rnd3,
Rnf121, Rnf220, Rnf222, Rnf39, Rnf41, Rnh1, Rnps1, Rpl12, Rpl13, Rpl13a, Rpl17, Rpl18, Rpl18a, Rpl19, Rpl22, Rpl23, Rpl23a, Rpl24, Rpl27a, Rpl32, Rpl35, Rpl36, Rpl36a, Rpl38, Rpl39,
Rpl4, Rpl7, Rpl8, Rplp1, Rplp2, Rps11, Rps13, Rps14, Rps15, Rps15a, Rps16, Rps18, Rps19, Rps20, Rps24, Rps26, Rps27a, Rps5, Rps6, Rps8, Rps9, Rpsa, Rras, Rras2, Rrm2,
Rrp1, Rsph4a, Rspo4, Rsu1, Rtel1, Rtn4, Runx1, Rusc1, S100a10, S100a11, S100a3, S100a6, Sack1a, Sack1c, Sack1h, Samd10, Samd11, Samd14, Samd4b, Samd5, Sap30bp, Sapcd2, Sart3, Sbno2, Sbsn,
Scaf1, Scin, Scn1b, Scn8a, Scx, Sdc1, Sdk1, Sec14l2, Sema3c, Sema4b, Septin3, Serinc2, Serp2, Serpina10, Serpina7, Serpine1, Sertad1, Spp1, Sh2d5, Shc2, Shc4, Shisa4, Shkbp1, Sin3b, Sirt6,
Siva1, Ska3, Slc12a9, Slc16a3, Slc18a1, Slc22a15, Slc25a28, Slc26a1, Slc27a6, Slc30a3, Slc30a7, Slc31a2, Slc34a2, Slc35e4, Slc35f5, Slc39a6, Slc50a1, Slc66a3, Slc6a1, Slc6a2, Slc75a1, Slc7a3, Slc7a5, Slco4a1, Slfnl1,
Slitrk4, Sltm, Smarca4, Smg9, Smim3, Smox, Smpdl3b, Snrnp70, Snrpd1, Snrpg, Snx10, Son, Sox11, Sox4, Sox9, Sp8, Spaca1, Spaca7, Spata24, Spint1, Spint2, Spire2, Sppl3, Spred3, Srd5a1,
Srek1, Srgap2, Srrm1, Srsf11, Srsf9, Srxn1, Ssbp4, Ssh1, Ssh2, Ssh3, Ssr4, St14, St6gal1, St8sia2, Stac3, Stap2, Stat3, Stc1, Sting1, Stx11, Stx6, Sulf2, Sult2b1, Sult4a1, Supt16,
Supt5, Susd1, Suv39h1, Syt8, Sytl2, Tacc3, Tacstd2, Taf1d, Tagln2, Tap2, Tapbp, Tapbpl, Tax1bp3, Tbl3, Tbrg1, Tcf19, Tcirg1, Tedc2, Ten1, Polk, Tert, Tes, Tfe3, Tgfbr2, Tgfbr3l,
Tgif1, Thap3, Thoc2, Tifa, Timp1, Tjp2, Tlr2, Tmbim1, Tmem121, Tmem130, Tmem131l, Tmem141, Tmem145, Tmem158, Tmem181a, Tmem222, Tmem240, Tmem40, Tmem43, Tmem50a, Tmem59l, Tmsb10, Tnf, Tnfaip1, Tnfaip3,
Tnfrsf10b, Tnfrsf12a, Tnfrsf9, Tnip2, Tnrc18, Tonsl, Top2a, Tor2a, Tpd52l2, Tpm1, Tpx2, Traf1, Traf2, Trank1, Trappc6a, Trex1, Trh, Trib3, Trim16, Trim31, Trim47, Triobp, Trip13, Trmt2a, Trp53,
Trp53inp1, Trpv6, Tsen34, Tsga13, Tspan17, Tspan4, Tspan8, Ttc39a, Ttll13, Ttll7, Tubal3, Tubb4a, Tubb6, Tubgcp2, Tulp1, Tyro3, Ubald2, Ube2e2, Ube2i, Ube2t, Ucp2, Uhrf1, Ulbp1, Unc119, Unc93b1,
Usb1, Use1, Usp22, Utf1, Utp14a, Uvssa, Vars1, Vasp, Vcam1, Vps11, Vps16, Vps25, Vps37c, Vps37d, Blm, Vps72, Vsig10, Wbp2nl, Wdr35, Wdr73, Wdr90, Wnt10a, Wnt10b, Wnt4, Rad51,
Xrra1, Ybx3, Yeats4, Yju2, Ypel1, Ypel2, Zbtb16, Zbtb42, Zc3h12a, Zc3h6, Zfand4, Zfp212, Zfp217, Zfp219, Zfp365, Zfp385a, Zfp513, Zfp575, Zfp579, Zfp622, Zfp628, Zfp653, Zfp687, Zfp692, Zfpl1,
Zic2, Zkscan17, Zmat3, ZNF358, ZNF688, ZNF707, ZNF777, Znrf1, Zscan2, Zscan21, Zswim4, Zwilch, Zxdc, Zyg11a, Zyx

Down-regulated or lower (981):
Anks4b, Pigg, Gtpbp10, Gabpa, Ppp2r5a, Pdia3, Hsp90b1, Aco2, Pex13, Pts, Ftsj1, Pdha1, Nptn, Slc9a8, Slc39a9, Tollip, Tmem69, Mrpl49, Ero1a, Dip2c, Galm, Dr1, Ppfia1, Agfg2, Suox,
Aldob, Hipk3, Ndufs3, Dusp11, Cacybp, Ccdc93, Slc25a44, Zfp638, Cox7b, Dnase1, Rab1a, Nsdhl, Vegfa, Adk, Mcee, Spata6l, Dhdh, Cryl1, Hsf2, Epb41, Cntn6, Sptbn1, Slc39a5, Mcur1, fh,
Cpne3, Gid8, Polr2m, Wnt5b, Snx9, Sypl2, Arhgap18, Apoo, Egf, Tmem70, Bcl2l2, Pdia6, Itgb8, Rab5b, Chd1, Baz1b, Alas2, Nipal3, Dbt, Fundc1, Xbp1, Fmo2, Rprd1b, Pcdhb2, Acss3,
Phlpp2, Mccc1, Cse1l, Cul4a, Mtss1, Myo5a, Phtf2, Pank4, Ppm1h, Mipep, Slc25a38, Trappc2, Prex2, Ap3m1, Atf2, Pdzk1, Metrnl, Gys2, Cog6, Txnrd2, Sms, Sost, Ipo11, Mn1, Atp5f1b,
Azin1, Arih1, Ficd, Dpy19l4, Wdcp, Nus1, Smim24, Pex6, Bltp2, Coq9, Bicral, Pcmtd2, Prepl, Rfx4, Mims2, Fastkd1, Sbf2, Vhl, Uqcrc2, Lamtor5, Astn1, Map7, Isoc1, Cant1, Erlin2,
Dennd3, Dpep1, Cetn2, Fem1a, Bcl11b, Anp32e, Dmxl1, Spag7, Zbed4, Golga1, Tnrc18, Fkbp4, Prpf8, F8, Nek9, Ogdh, Bpnt1, Tvp23b, Ebp, Creld2, Vav2, Hadhb, Ciao3, Lifr, Strap,
Arhgef11, Phkb, Ggact, Aifm1, Zfr, Il15ra, Rprd1a, Gabarapl1, Rmnd5a, Thrb, Cnnm2, Phc3, Mettl15, Ppm1f, Ids, Azin2, Igfbp5, Tgfbrap1, Cipc, Nadk2, Lin52, Acsm5, Cnst, Ppif, Atxn7l3b,
Zc2hc1c, Wars2, Mrps31, Stag2, Dennd5b, Jmy, Pacsin2, Coq4, Thnsl2, Hspa12a, Atf6, Alg2, Rcor1, Hikeshi, Pdzd8, Gpr180, Pitpnc1, Echs1, Cep68, Pxmp2, Brip1, Ndufs2, Asah2, Sh3tc1, Lrat,
Adhfe1, Fam20c, Mtfp1, Bmp7, Dusp19, Eps8, Mid2, Usp46, Slc13a3, Amt, Lurap1l, Kl, Pcmtd1, Carnmt1, Prok1, Dst, Dynll2, Magt1, Rdh14, Pptc7, Ddo, Ythdf3, Slc25a12, Qrsl1, Mccc2,
Snx29, Aasdh, Ndufaf4, Arl6, Gjb6, Rbm10, Pi4k2a, Tyw3, ZNF397, Tprkb, Rpe, Uba5, Aspa, Miga2, Abcc9, Rnf7, Slc7a9, Dmgdh, Smad7, Bcar3, Ttc32, Xylt1, Lrp4, Fggy, Cubn,
Ccni, Mip, Cpeb3, Cables1, Dmtn, Yme1l1, Ndufv2, Mtg2, Ebag9, Insig1, Zc3h18, Phlpp1, Cldnd1, Ubqln2, Hebp1, Tasp1, Mdh1, Cs, Larp4, Ncbp2, Invs, Slc22a4, Ncoa5, Tcea1, Kmo,
Trpc1, Prpf4b, Snx19, Oxsm, Slc19a3, Vegfd, Uros, Uqcrfs1, Sqor, Clybl, Pnpla1, Acad11, Camta2, Pja2, Clic5, Ate1, Esrra, Acadsb, Aqp11, Trim65, Vps13b, Adarb1, Cks2, Siah2, Zfyve9,
Kank1, Dlst, Snx8, Gatm, Rbl2, Map3k7cl, Serp1, Cckbr, Sec13, Slc34a1, Enpp1, Ociad1, Hmbox1, Acot13, Ibtk, Klhl7, Cemip2, Gcsh, Mtpap, Acsl3, Zfyve16, Mthfd1, Sacm1l, Pcdh20, Trpm7,
Ferry3, Manf, Mest, Gnpda1, Dpp9, Jmjd4, Btaf1, Pccb, Egln1, Slc72a1, Sod2, Atp5f1c, Hccs, Nos1, Dnm1l, Ido2, Mrpl39, Kalrn, Hcfc2, L3hypdh, Iyd, Ppm1l, Tmem135, Crebl2, Smg7,
4833439L19Rik, Mpc1, Hgd, Slc25a5, Lman2l, Selenot, Vma21, Hspa4, Decr2, Prdx3, Rhpn1, Pah, Ccdc51, Gatd3a, Lrriq3, Slc2a7, Slc71a2, Sap18, Kidins220, Rnf24, Idh3a, Erbin, Dnaja3, Hyou1, Rmdn1,
Pacc1, Mtif2, Mib1, Gmps, Prkacb, Tmem143, Slc10a5, Ufl1, Gfm2, Slc25a46, Rab14, Rundc1, Wdr13, Mllt10, Pced1a, Lman1, Ttc4, Cyc1, Mrps22, Sec22b, Mlh3, Uck1, Slc16a14, Glud1, Cebpzos,
Bckdhb, Gcdh, Mrpl50, Oxct1, Zbtb40, Lrrc40, Erp44, Tmed7, Otud6b, Wwox, Atp2a2, Gjb2, Bivm, Bnip3, Itch, Sfrp1, Khdrbs3, Cog5, Enox2, Tmem9b, Aagab, Ccser2, Syap1, Pdhb, Hps5,
Acly, Adi1, Rnf167, Stxbp4, Prima1, Hspa5, Chordc1, Atp5pb, Pdk2, Fgfr4, Vamp3, Casd1, Gstk1, Mfn2, Hibadh, Atpaf1, Ndufab1, Txndc11, Man2a1, Cep85, Zmynd11, Cox6a2, Snx25, Ctnna3, Sptssa,
Pdzd2, Atg10, Aftph, Lactb2, Sv2c, Mgam, Fmo1, Lrba, Zzz3, Cmip, Pdia4, Oma1, Grb7, Cox11, Sec24c, Mpp2, Mindy3, Yipf6, Casr, Ammecr1l, Srsf1, Fabp5, Ap5m1, Mavs, Cpne4,
Slc35d1, Nubpl, Acot11, Kremen1, Fez2, Rfng, Sohlh1, Pnpt1, Slc25a23, F13b, Hnrnpa2b1, Arhgap6, Ndufs8, Gpx3, Slc22a23, Ndufb10, Epg5, Galnt11, Pyurf, Mettl8, Mapk10, YAE1, Ndufa8, Necap1, Selenos,
Bloc1s6, Rnf13, Otub2, Usf3, Mtrf1, Zbtb41, Plscr2, Plekha3, Hey1, Trappc10, Dio1, Ahsa1, Rpusd4, Slc25a17, Ptgr2, Idh3b, Nek11, Kcnq3, Mgat2, Ranbp2, Chrna4, Pde9a, Fnbp1l, Pld1, Nif3l1,
Foxk2, Ahcyl2, Cstf2, Sdhd, Adipor2, Hipk2, Ube2v2, Hsph1, Chac2, Fahd1, Tbc1d8b, Prmt3, Mul1, Acadm, Grin3a, Umps, Mapk14, Aamdc, Ube2w, Agtpbp1, Ddx5, Gatc, Arfgef2, Cdc73, Hspa8,
Txlng, Upb1, Cgnl1, Gfpt1, Scoc, Dld, Ubfd1, Ldah, Fgfr3, Alkbh8, Tent4b, Dnajc15, Aldh6a1, Nphp3, Kifbp, Srpra, Ncoa7, Chchd10, REN, Uso1, A1cf, Mbtps1, Dcaf1, Dele1, Dennd5a,
Imp4, Hectd4, Qki, Mgat3, Zfp768, R3hdml, Pcnx1, Fam149b, Tubb1, Usp24, Gid4, Arhgef7, Slc25a33, Ptcd3, Snap23, Dusp28, Ppargc1b, Kbtbd7, Zhx1, Ak4, L2hgdh, Uqcrc1, Dgcr2, Sh3bp5, Fbp1,
Itpr1, H6pd, Nqo2, Bphl, Fgd4, Acot8, Immp1l, Acad8, Lipa, Hoxa10, Rida, Wnk1, Brd1, Camsap2, Tbc1d32, Pck1, C1qbp, Rfk, Arhgap12, Nectin3, Magix, Mrpl1, Fads2, Taok1, Ppid,
Dnajc21, Mettl4, Ero1b, Zfp518a, Exd2, D2hgdh, Nnt, Opa1, ZNF236, Mtx2, Slc25a3, Rif1, Ccdc90b, Stard4, Atp2b4, Pds5a, Mmaa, Sos2, Trp53inp2, Osgin2, Ppa2, Lrp2, Mterf3, Pik3cb, Etfa,
Spire1, Jam3, Mrpl47, Trappc6b, Tln2, Atp5pf, Arhgap5, Tom1l2, Adgra3, Nars2, Dnai4, Mapk1, Slc34a3, Cmtr1, Bet1, Afmid, Nit2, Tfrc, Sardh, Slc16a4, Ak3, Atp11c, Tiparp, Glrx2, Afap1l1,
Dnajc3, Adra1d, Itprid2, Mtmr4, Gcc1, Utp6, Alkbh5, St13, Trmt10c, Akr1d1, Hars2, Nap1l4, Trappc8, Vwce, Frs3, Mgme1, Tada2b, Ccdc117, Slc16a7, Spcs2, Plod1, P2ry1, Acyp2, Abcb10, Cnot6l,
N4bp2, Rap1gds1, Rbbp5, Apmap, Cyp51, Aasdhppt, Appbp2, Tinag, Sucla2, Hlf, Golga4, Mmut, Sec31a, Dnajc28, Ganc, Atp5f1a, Paqr9, Wdr37, Cept1, Gde1, Pik3c2a, Gtf2b, Lrp3, Fam228a, Senp6,
Nanp, Mrpl3, Mmab, Rpia, Arl6ip6, Ppm1k, Neurl4, Ccdc32, Gnas, Iqgap2, Rita1, Slc22a7, Rplp0, Rab3il1, Dpyd, Lhx1, Naa60, Plcb1, Afg2b, Ccdc47, Fam220a, Mocs2, Hnrnpm, Coq8a, Erlin1,
Glod5, Arhgef12, Mcm3ap, Nxt2, Smurf2, Prxl2c, Cox15, Slc9a3, Klhl4, Ankib1, Phf8, Hsdl2, Tmem38b, Slmap, Mppe1, Lrpprc, Plekha7, Got1, Prkca, Syvn1, Usp19, Cyb5d1, Aadac, Aph1b, Il11ra1,
Pkp4, Cdadc1, Lss, Trappc12, Rreb1, Zbtb43, Slc35e1, Slc2a12, Nfatc3, Rap1a, Uqcc1, Tpcn1, Msrb2, Rad17, Acsm1, Tmem39a, Gosr1, Nudt7, Rcl1, Pcdhac1, Hdhd2, Tmem33, Mapk9, Ears2, Ctns,
Dpys, Sdhaf3, Ndufb5, Immt, Grsf1, Rflna, Mrpl46, Fam107b, Herc2, Dpf3, Tmem186, Cth, Sestd1, Naa20, Eif4b, Zmym2, Ctxnd1, Abat, Ca14, Ndrg3, Mto1, Add3, Ptar1, Rtp3, Tmem201,
Tmem50b, Akap11, Dlec1, Dclk3, Chmp5, Creb1, Rab28, Rwdd4a, Fn3krp, Efcab14, Spop, Idh2, Dnajb2, Zfp445, Mtrf1l, Tmem18, Arcn1, Dlat, Nr3c1, Poldip2, Sdhc, Gck, Chid1, Cab39, Miox,
Pcbd1, Timm21, Ralgapa1, Thap4, Dis3l, Ndufaf7, Atp6v0a4, Zmym1, Hspa4l, Ints2, Ogfod1, Pyroxd2, Stk4, Rbsn, Farp2, Dnajc6, Mpdz, Cars2, Cd164, Arhgap24, Immp2l, Akap10, Skida1, Esrrg, Ccdc91,
Spc25, Nup35, Mindy2, Echdc3, Perm1, Tm7sf2, Amfr, Chchd3, Clip2, Ppp1cb, Rufy1, Sirt3, Rmi1, Calb1, Tnks2, Nipsnap1, Golga3, Aco1, Usp33, Dnaja1, Atg4c, Zyg11b, Slc13a2, Cfap126, Osbpl1a,
Fam20b, Slc25a19, Chm, Il15, Stard7, Osbp, Tex2, Abcg8, Oxnad1, Dido1, Mrm3, Auh, Slc25a16, Sdhb, Klf12, Klhdc7a, Bdh2, Sdha, Nbn, Iqsec2, Anks1b, Srcap, Dnajb14, Nabp1, Thoc5,
Klhl9, Atp6v1h, Mkks, Pgk1, Ndufc1, Slc22a5, Napepld, Ap1g1, Inpp5j, Tln1, Sccpdh, Timm8a1, Foxred1, Tmem64, Qdpr, Pfkm, Dnaja2, Lats1, Adcy9, Pcca, Mtmr6, Adtrp, Fer1l5, Mtus1, Phyhipl,
Slc9a2, Pomgnt1, Echdc1, Tars3, Exoc3, Unkl, Creb3l2, Ndufa9, Fig4, Fhit, Gnl3l, Acmsd, Ing3, Gtf3c3, Vamp4, Slc5a2, Abhd18, Col4a3, Mpc2, Ndufs1, Zc3h12a, Stip1, Zfp654, Slc25a13, Aldh4a1,
P4ha1, Plscr4, Dnajb11, Siae, Lpar3, Fut9
